Organism: Homo sapiens
Source: Enrichr library LINCS L1000 Chem Pert
Set type: genes differentially expressed after treatment with a drug or compound
Resource: https://clue.io/

Up-regulated or higher (8):
ANK2, CXCL14, DNM1L, IFITM1, NIBAN1, PHLDA1, TFF3, TSC22D3

Down-regulated or lower (2):
CPM PRKCH

Gene set: LJP007 A549 24H-pazopanib-10
